Gene list: CPC004 VCAP 24H-amlodipine besylate-10.0
Species: Homo sapiens
Database: Enrichr library LINCS L1000 Chem Pert
Set type: genes differentially expressed after treatment with a drug or compound
Resource: https://clue.io/

Up-regulated or higher (35):
- ABL1 (ABL proto-oncogene 1, non-receptor tyrosine kinase)
- ADAR (adenosine deaminase RNA specific)
- ADH5 (alcohol dehydrogenase 5 (class III), chi polypeptide)
- APOE (apolipoprotein E)
- ARHGAP28 (Rho GTPase activating protein 28)
- ASMT (acetylserotonin O-methyltransferase)
- ATP5PF (ATP synthase peripheral stalk subunit F6)
- BAX (BCL2 associated X, apoptosis regulator)
- C6orf47 (chromosome 6 open reading frame 47)
- CA12 (carbonic anhydrase 12)
- CACYBP (calcyclin binding protein)
- CBFA2T2 (CBFA2/RUNX1 partner transcriptional co-repressor 2)
- CDC25B (cell division cycle 25B)
- CDKN2D (cyclin dependent kinase inhibitor 2D)
- CDS2 (CDP-diacylglycerol synthase 2)
- CFAP45 (cilia and flagella associated protein 45)
- CHMP2B (charged multivesicular body protein 2B)
- CHRDL1 (chordin like 1)
- CIZ1 (CDKN1A interacting zinc finger protein 1)
- CLPX (caseinolytic mitochondrial matrix peptidase chaperone subunit X)
- CLTA (clathrin light chain A)
- EP400 (E1A binding protein p400)
- GHR (growth hormone receptor)
- GNB5 (G protein subunit beta 5)
- GPER1 (G protein-coupled estrogen receptor 1)
- HDGFL3 (HDGF like 3)
- KBTBD11 (kelch repeat and BTB domain containing 11)
- LGMN (legumain)
- MSH6 (mutS homolog 6)
- NAXD (NAD(P)HX dehydratase)
- NCK2 (NCK adaptor protein 2)
- NOTCH1 (notch receptor 1)
- NUBP2 (NUBP iron-sulfur cluster assembly factor 2, cytosolic)
- PIGB (phosphatidylinositol glycan anchor biosynthesis class B)
- SPP1 (secreted phosphoprotein 1)

Down-regulated or lower (21):
- ABR (ABR activator of RhoGEF and GTPase)
- ACTR5 (actin related protein 5)
- ADGRE3 (adhesion G protein-coupled receptor E3)
- ATP2C1 (ATPase secretory pathway Ca2+ transporting 1)
- BAD (BCL2 associated agonist of cell death)
- BTN3A1 (butyrophilin subfamily 3 member A1)
- CD47 (CD47 molecule)
- CES3 (carboxylesterase 3)
- CTTN (cortactin)
- DEGS1 (delta 4-desaturase, sphingolipid 1)
- DUSP3 (dual specificity phosphatase 3)
- GRK3 (G protein-coupled receptor kinase 3)
- ITGB4 (integrin subunit beta 4)
- KIFBP (kinesin family binding protein)
- LAGE3 (L antigen family member 3)
- LYRM1 (LYR motif containing 1)
- MYL9 (myosin light chain 9)
- OXCT1 (3-oxoacid CoA-transferase 1)
- P4HA2 (prolyl 4-hydroxylase subunit alpha 2)
- TGFBR2 (transforming growth factor beta receptor 2)
- USP7 (ubiquitin specific peptidase 7)
